Organism: Homo sapiens
Source: Enrichr library LINCS L1000 Chem Pert
Set type: genes differentially expressed after treatment with a drug or compound
Resource: https://clue.io/

Up-regulated or higher (12):
- ADAMTS7 (ADAM metallopeptidase with thrombospondin type 1 motif 7)
- ALDH6A1 (aldehyde dehydrogenase 6 family member A1)
- APBB2 (amyloid beta precursor protein binding family B member 2)
- APOE (apolipoprotein E)
- ARHGEF3 (Rho guanine nucleotide exchange factor 3)
- ATXN2L (ataxin 2 like)
- BNIP3 (BCL2 interacting protein 3)
- CCR1 (C-C motif chemokine receptor 1)
- CEBPD (CCAAT enhancer binding protein delta)
- CR2 (complement C3d receptor 2)
- ME2 (malic enzyme 2)
- RBPMS (RNA binding protein, mRNA processing factor)

Down-regulated or lower (21):
- ACO2 (aconitase 2)
- APPBP2 (amyloid beta precursor protein binding protein 2)
- ASB1 (ankyrin repeat and SOCS box containing 1)
- CES3 (carboxylesterase 3)
- CGREF1 (cell growth regulator with EF-hand domain 1)
- CHIC2 (cysteine rich hydrophobic domain 2)
- CIAO3 (cytosolic iron-sulfur assembly component 3)
- COA1 (cytochrome c oxidase assembly factor 1)
- DDB2 (damage specific DNA binding protein 2)
- DEGS1 (delta 4-desaturase, sphingolipid 1)
- DENR (density regulated re-initiation and release factor)
- DUSP3 (dual specificity phosphatase 3)
- HGF (hepatocyte growth factor)
- IL1B (interleukin 1 beta)
- KIFBP (kinesin family binding protein)
- LAGE3 (L antigen family member 3)
- OXA1L (OXA1L mitochondrial inner membrane insertase)
- OXCT1 (3-oxoacid CoA-transferase 1)
- PSME2 (proteasome activator subunit 2)
- SPTAN1 (spectrin alpha, non-erythrocytic 1)
- STAT5B (signal transducer and activator of transcription 5B)

Set: CPC020 VCAP 24H-BRD-K12002134-10.0
